Silenced gene: PRKAG1
Species: Homo sapiens
Database: CM4AI KOLF21J CRISPRi Gene Perturbation Atlas, Harmonizome

Up-regulated genes (251):
ABCC3, ACADL, ACBD6, ACSL5, ADGRF4, ANKK1, ANKRD45, ANXA13, AP1AR, APOL6, ARID1A, ARMCX5-GPRASP2, AWAT1, AZU1, BARD1, BHLHE40, BIN2, BPIFB4, BRDT, BTC, BTNL3, C1QTNF9B, C2orf78, C4orf36, C9,
CACNA1G, CARD18, CARMIL2, CATSPERD, CBLN3, CCDC190, CD248, CD300LF, CD6, CENPK, CEP85L, CFAP47, CHAD, CHRNA1, CHRNG, CIROZ, CLCA1, CLEC14A, CLEC4D, CLPX, CLRN2, CLUL1, CMSS1, CMTM5, COL17A1,
COL19A1, COL7A1, CREBL2, CSNK1D, CSNK2A3, CSRP3, CXCL6, CXorf65, CYP1A1, CYP3A43, CYTH4, DEFB109B, DEFB131B, DEPP1, DERA, DHH, DIRAS3, DNAH12, DNM3, DRC1, DRC7, ECM1, EDN3, EFCAB3, EGR1,
EIF4G1, EPX, ERAS, ETV7, EVI2A, EVPLL, EVX2, FAM151A, FCGR2B, FGD1, FITM1, FKTN, FOXI2, FSHR, GALNTL5, GARIN6, GATA2, GATA6, GDF7, GJA9, GJB4, GJB5, GLT1D1, GNLY, GNRH2,
GOLGA6L4, GOLGA6L7, GOLGA8R, GPBAR1, GPR62, GPR78, GPR88, GRIA4, GSPT2, H2BW1, HEPN1, HNRNPDL, HPGDS, HSD3B7, IL12A, IL5RA, ITGB7, ITIH4, IYD, KCNE4, KDM1B, KLK12, KLK15, KNL1, KRT81,
KRTAP5-9, LCT, LDHAL6B, LDHD, LEUTX, LMNTD1, LOC114841035, LOC122455342, LOC124904542, LYZL1, MAP6D1, MARS2, MC2R, MEOX1, MIA, MISP, MLLT11, MMP12, MMP19, MMP20, MNMIP1, MTO1, MUC17, MYOT, NALF2,
NANOS2, NHP2, NKX6-1, NKX6-2, NLRP14, NLRP3, NOBOX, NPHS2, NPIPA9, NPIPB9, NUTM2B, OAS2, OPRL1, OPTC, OR10G3, OR9H1, P2RY8, PARP1, PAX8, PCDHGB4, PCDHGB5, PCSK7, PDGFRA, PDYN, PEAR1,
PENK, PGBDF, PGR, PLA2G2C, PLA2G4D, PLA2G7, POMP, PRRT4, PRSS36, PRTN3, PSMB3, PSORS1C1, PTPN13, PTPRQ, RAB11FIP2, RHAG, RIPK4, RNF113B, RPL27A, RPL37, RTBDN, RUNX1, S100A13, S100G, SACK1B,
SEC61G, SECTM1, SH3BGR, SHC4, SHISA3, SHMT2, SIGLEC15, SLC22A13, SLC22A24, SLC25A32, SLC28A2, SLC2A7, SLC38A8, SLC4A8, SLITRK3, SLITRK6, SND1, SPACA5, SPINK6, SPMAP2L, STX17, TAFA2, TATDN3, TCP10L, TEKT3,
THEM5, THSD7A, TIPE2, TMDD1, TMEM176B, TMEM183A, TMEM269, TMEM88, TMIGD1, TMOD4, TNFSF14, TPPP2, TRIM31, TTC9C, UBA52, UPK1B, USP40, UTS2R, VAV1, WDR89, WEE2, XCL1, XRCC6, YBEY, ZAP70,
ZCCHC12
